Organism: Homo sapiens
Source: Enrichr library LINCS L1000 Chem Pert
Set type: genes differentially expressed after treatment with a drug or compound
Resource: https://clue.io/

Up-regulated or higher (77):
AASS ABCF1 ADAMTS7 ADCYAP1 AKIRIN2-AS1 ALDOC AMACR AMDHD2 AMZ2 ARHGAP28 ARID5B ASCL1 ATP1A1 ATP2B1 ATP6V1E1 ATRX BAG4 BHLHE40 CALU CAPG CAPN10 CARMIL1 CCNH CFH CLDND1
CLEC10A CNOT1 CNPPD1 CNPY2 COL10A1 COL1A1 CRB1 CTBS CTRL DCAF8 DDX10 DGCR11 DHRS12 DPM2 ECH1 EEF1A2 EIF1AX ENDOU EPB41L2 FOXF1 GABRB3 GFAP GTF2E2 HEXB HNF4G
HOMER2 IQGAP1 JPT2 KCNK1 KRT5 LARP1 NEMP1 NOP14-AS1 NOTCH1 NPRL3 ODAD2 POU5F1P4 PPP2R5B PPP2R5C PURA RAD50 SFI1 SLC30A3 SPAG7 SPDL1 STAC TBC1D1 TLCD3A TMPRSS3 USP14
UTP14A ZC3H7B

Down-regulated or lower (62):
- ACAA1 (acetyl-CoA acyltransferase 1)
- ACRV1 (acrosomal vesicle protein 1)
- ADD3 (adducin 3)
- AFF1 (ALF transcription elongation factor 1)
- AFM (afamin)
- ALDH18A1 (aldehyde dehydrogenase 18 family member A1)
- ARHGEF18 (Rho/Rac guanine nucleotide exchange factor 18)
- ARNT2 (aryl hydrocarbon receptor nuclear translocator 2)
- ASAP3 (ArfGAP with SH3 domain, ankyrin repeat and PH domain 3)
- ATP2B2 (ATPase plasma membrane Ca2+ transporting 2)
- BBIP1 (BBSome interacting protein 1)
- BEX4 (brain expressed X-linked 4)
- C3 (complement C3)
- CASP1 (caspase 1)
- CCNB2 (cyclin B2)
- CD7 (CD7 molecule)
- CSNK1A1 (casein kinase 1 alpha 1)
- CTSE (cathepsin E)
- DAPK3 (death associated protein kinase 3)
- DCAF6 (DDB1 and CUL4 associated factor 6)
- DICER1 (dicer 1, ribonuclease III)
- DNAH9 (dynein axonemal heavy chain 9)
- DOCK6 (dedicator of cytokinesis 6)
- EGFR (epidermal growth factor receptor)
- EPB41L1 (erythrocyte membrane protein band 4.1 like 1)
- FAT2 (FAT atypical cadherin 2)
- FOXJ1 (forkhead box J1)
- GABPB1-IT1 (GABPB1 intronic transcript)
- H3C11 (H3 clustered histone 11)
- HELZ (helicase with zinc finger)
- HOXA10 (homeobox A10)
- HS3ST3A1 (heparan sulfate-glucosamine 3-sulfotransferase 3A1)
- HUNK (hormonally up-regulated Neu-associated kinase)
- IGHM (immunoglobulin heavy constant mu)
- IPO13 (importin 13)
- IPO9 (importin 9)
- JMJD7 (jumonji domain containing 7)
- KAT7 (lysine acetyltransferase 7)
- KHDRBS3 (KH RNA binding domain containing, signal transduction associated 3)
- KXD1 (KxDL motif containing 1)
- LPGAT1 (lysophosphatidylglycerol acyltransferase 1)
- LRP10 (LDL receptor related protein 10)
- LYRM1 (LYR motif containing 1)
- MNAT1 (MNAT1 component of CDK activating kinase)
- MSX1 (msh homeobox 1)
- NHLRC2 (NHL repeat containing 2)
- NRAS (NRAS proto-oncogene, GTPase)
- NT5DC2 (5'-nucleotidase domain containing 2)
- OR10J1 (olfactory receptor family 10 subfamily J member 1)
- PLXNA1 (plexin A1)
- RFC2 (replication factor C subunit 2)
- RPL18 (ribosomal protein L18)
- SCRN1 (secernin 1)
- SIKE1 (suppressor of IKBKE 1)
- SINHCAF (SIN3-HDAC complex associated factor)
- SLC19A4P (solute carrier family 19 member 4, pseudogene)
- SLC3A2 (solute carrier family 3 member 2)
- SSTR3 (somatostatin receptor 3)
- TRPM3 (transient receptor potential cation channel subfamily M member 3)
- WASHC4 (WASH complex subunit 4)
- ZNF232 (zinc finger protein 232)
- ZNF586 (zinc finger protein 586)

Gene list: CPC005 MCF7 6H-periplocymarin-10.0
